# BRD-K88568253_-666_HA1E_6.0_h_10.0_um

Organism: Homo sapiens
Source: Harmonizome dataset LINCS L1000 CMAP Signatures of Differentially Expressed Genes for Small Molecules
Set type: small molecule perturbation
Association: gene-small molecule associations by differential expression of gene following small molecule perturbation
Measurement: gene expression by L1000 assay

Increased expression (60):
PRG2 DPP4 CD46 SEPTIN11 HSD17B11 MTA1 TUBB2B S100A10 CPB1 CDK4 DIPK1A 1060P11.3 DCUN1D4 SCGB2A2 ZEB1 BTG3 MYO1B ADD3 DST FABP4 DPYSL3 RPS5 ID1 ZNF91 MME
PEG10 CDH11 IQGAP1 CLC VTCN1 LAPTM4B MARCKS CAMK2N1 WSB1 ZNF281 SCGB1D2 ENOPH1 PRR7 HOXD1 FST THBS2 DCN IL6R RGCC SCUBE2 CXADR SRP72 CHAC1 EAF2 FBXL12
BEX3 TGFBR2 CD52 MYO6 CCNG2 MAP7 SLC27A2 FAM13A CYP27B1 C6orf62

Decreased expression (53):
- HSPB8 (heat shock protein family B (small) member 8)
- PITX1 (paired like homeodomain 1)
- LDOC1 (LDOC1 regulator of NFKB signaling)
- TCN1 (transcobalamin 1)
- ALDH1A3 (aldehyde dehydrogenase 1 family member A3)
- AKR1B1 (aldo-keto reductase family 1 member B)
- CLSTN1 (calsyntenin 1)
- GPX3 (glutathione peroxidase 3)
- CCL20 (C-C motif chemokine ligand 20)
- PROM1 (prominin 1)
- TLR4 (toll like receptor 4)
- STX1A (syntaxin 1A)
- RPL38 (ribosomal protein L38)
- ALDH2 (aldehyde dehydrogenase 2 family member)
- COL16A1 (collagen type XVI alpha 1 chain)
- EPN2 (epsin 2)
- HSD11B1 (hydroxysteroid 11-beta dehydrogenase 1)
- SCG5 (secretogranin V)
- CASP7 (caspase 7)
- PMEPA1 (prostate transmembrane protein, androgen induced 1)
- IRS2 (insulin receptor substrate 2)
- CCL4 (C-C motif chemokine ligand 4)
- AKR1B10 (aldo-keto reductase family 1 member B10)
- MUC5B (mucin 5B, oligomeric mucus/gel-forming)
- FMOD (fibromodulin)
- ATP6V0E1 (ATPase H+ transporting V0 subunit e1)
- HLA-DPB1 (major histocompatibility complex, class II, DP beta 1)
- ALDH3A1 (aldehyde dehydrogenase 3 family member A1)
- COL7A1 (collagen type VII alpha 1 chain)
- TLE4 (TLE family member 4, transcriptional corepressor)
- PLA2G2A (phospholipase A2 group IIA)
- ARID4B (AT-rich interaction domain 4B)
- EIF5A (eukaryotic translation initiation factor 5A)
- ITPR1 (inositol 1,4,5-trisphosphate receptor type 1)
- SDC2 (syndecan 2)
- PLAGL1 (PLAG1 like zinc finger 1)
- ZEB2 (zinc finger E-box binding homeobox 2)
- KYNU (kynureninase)
- MT1M (metallothionein 1M)
- S100P (S100 calcium binding protein P)
- NCAM1 (neural cell adhesion molecule 1)
- RNF167 (ring finger protein 167)
- F3 (coagulation factor III, tissue factor)
- PLTP (phospholipid transfer protein)
- CXCL1 (C-X-C motif chemokine ligand 1)
- TMSB15A (thymosin beta 15A)
- MAP3K8 (mitogen-activated protein kinase kinase kinase 8)
- OPN3 (opsin 3)
- GALC (galactosylceramidase)
- SERPINB3 (serpin family B member 3)
- PFKP (phosphofructokinase, platelet)
- GOLM1 (golgi membrane protein 1)
- UCHL1 (ubiquitin C-terminal hydrolase L1)
